BRD-K19410523_6-[4-(7-chloroquinolin-4-yl)piperazin-1-yl]-3-cyclohexylpyrimidine-2,4(1H,3H)-dione_A375_6.0_h_10.0_um
Homo sapiens, Harmonizome dataset LINCS L1000 CMAP Signatures of Differentially Expressed Genes for Small Molecules

Set type: small molecule perturbation
Association: gene-small molecule associations by differential expression of gene following small molecule perturbation
Measurement: gene expression by L1000 assay

Increased expression (23):
- 1060P11.3
- CCND2 (cyclin D2)
- CDC42EP3 (CDC42 effector protein 3)
- CEACAM6 (CEA cell adhesion molecule 6)
- CLC (Charcot-Leyden crystal galectin)
- EMP1 (epithelial membrane protein 1)
- ESRP1 (epithelial splicing regulatory protein 1)
- FN1 (fibronectin 1)
- GABRP (gamma-aminobutyric acid type A receptor subunit pi)
- GRIA2 (glutamate ionotropic receptor AMPA type subunit 2)
- HEPH (hephaestin)
- HIP1R (huntingtin interacting protein 1 related)
- ITGA6 (integrin subunit alpha 6)
- JAG1 (jagged canonical Notch ligand 1)
- LPIN1 (lipin 1)
- MALL (mal, T cell differentiation protein like)
- PDZK1IP1 (PDZK1 interacting protein 1)
- PMP22 (peripheral myelin protein 22)
- S100P (S100 calcium binding protein P)
- SERPINE2 (serpin family E member 2)
- TCN1 (transcobalamin 1)
- TGFBR2 (transforming growth factor beta receptor 2)
- TPSAB1 (tryptase alpha/beta 1)

Decreased expression (17):
CXCL13 SNX7 POSTN CITED2 PCP4 CP TFPI2 PTGS1 UCHL1 CYB5A ELOVL2 COL3A1 CXCL9 ZNF331 UCP2 PEG10 H4C3
